Organism: Homo sapiens
Source: Harmonizome dataset Carcinogenome Chemical Perturbation Carcinogenicity Signatures
Set type: small molecule perturbation
Association: gene-small molecule perturbation associations by differential expression of gene following small molecule perturbation
Measurement: gene expression by L1000 assay

Increased expression (363):
PNKP, EPHB2, IKBKE, NUDT9, E2F2, HERC6, INPP4B, DYRK3, BACE2, LCN2, CBR3, CHN1, STAP2, ADGRE5, ETS1, CCDC92, PPARG, RELB, C2CD2, SOCS2, NR3C1, SLC75A1, SNAP25, APOBEC3F, GNB3,
KCNG2, TXNL4B, GNAI1, PFKL, PSME2, KCNK1, TIAM1, LMX1B, PLEKHA8, MCOLN1, OR3A3, INTS3, MYO19, CLDN14, ATP11B, ARR3, CACNA1B, AMDHD2, SORBS3, OVOL3, ODAD2, HDGFL3, HEYL, ANGPT4, RPP38,
IL1B, PLCB3, KLF15, CLCC1, PRRG3, OR1E2, IKZF4, MMP3, TREM1, USP5, GPER1, GPR50, LGALS14, DNAAF3, GATA3, PLEKHA4, VENTX, FGF23, NEUROG1, GHRHR, MYH13, TPSD1, FBXO2, OXCT1, ADM2,
PDYN, PCDHB1, ABCG4, AANAT, TMSB15C, CTSO, CDX1, PCDHGA3, SMARCD2, EDN2, PSPN, MMP17, RGSL1, HAND1, HLA-DRA, COLQ, TMPRSS5, GMPPB, CARMIL1, GNGT2, S1PR2, SHC3, PCDHB6, CHRNE, TSHB,
TRPV5, EMC10, AMHR2, NPY4R2, COX16, RCVRN, HTR1A, CAB39L, RBMS3, MTNR1B, FSCN2, LCT, GSTZ1, ARL4C, FAM53B, FBXO40, MAP3K20, P3H3, SOD3, LOC122526780, ATAD3A, GABRR2, LGI2, CELA2B, TAS2R13,
KCNQ4, TULP1, CCKAR, SLC16A8, PCDHGA1, PAX7, CNTFR, IL3RA, SYNDIG1, REG3A, KCNF1, CAPN10, ADRB2, GEMIN7, GRK1, PCDHB11, CYP3A43, NDOR1, CEP57, BEGAIN, TSPAN5, PRSS2, EPN2, GRIK4, SHH,
MBOAT2, CCDC9, SREBF2, NR1H2, KCNJ10, DIPK2B, ARSA, NTN3, ZNF365, YIPF2, OPRPN, STT3A, CDX4, RAB43, OXT, KRT36, PWP2, CUZD1, OR5I1, PFKFB4, GALR2, CCKBR, AIRE, KANK3, GABRQ,
IL21, DEFA6, WDR4, DOC2B, TPSG1, SCT, PORCN, FOXP3, CBX2, CRHR2, PLA2G2E, SFTPB, CHRM4, BARX2, CCDC85C, POU3F3, TSPO2, SOX21, SLC26A1, IDUA, MCHR1, PLEKHG5, TMEM8B, GJC2, PCDHGC3,
IQSEC3, MAPK4, PKLR, RNASE12, CDKL2, VGLL4, REG1B, FZD8, TNFSF11, FAM76A, KLK15, HSF2BP, TENM3, GLP1R, GPT, PLSCR3, PRKCH, CHRNB2, SLC10A1, NHLH1, REM1, IFNA7, TRAIP, PID1, LOC102723996,
PVRIG, KCNH4, GJB3, ZNF324B, ABCB8, ONECUT2, KCND1, XAB2, PAPPA2, GJA3, FAM204A, SLC25A46, BARD1, ADGRB1, PMFBP1, ADRB3, CXCR5, LHX3, CBARP, ACKR1, GUCA1B, HDAC11, FGF1, CCRL2, CHRNA3,
TNS4, EVC, ASCL3, RAMP2, COPZ2, MAP3K10, PDE6G, TMEM40, MMP27, EFR3B, IRS4, NR5A1, ALDH1L1, GP1BA, PRELP, HES2, SH2D3C, CD5, SERPINA4, TMEM242, MASP2, GNAT2, TMOD1, OR10H1, OR2H1,
SHOX, CD40LG, OR10C1, DCTN4, PAQR3, NMUR1, FZD7, ZNF358, TMEM143, MAP3K19, MTMR10, CH25H, ZIM2, IL13, ZBTB16, NR1I3, DRD2, PDE6B, SAMD14, APBA1, NFATC4, NGB, MYH15, BICDL1, APOL5,
ZNF428, H1-1, DRP2, KCNIP2, OVOL1, SPMAP2, AKAP3, PRAMEF13, PIGQ, PDCD1, MAP7D3, ACSL6, EPHB3, CHRM2, ZBTB7B, TEX28, PDE6A, LRTM1, HDAC2, RTEL1, DRD5, MMP23B, ULBP1, MAGEL2, GSPT2,
HR, PKP1, PRAMEF10, NCAPH2, MAT1A, DNAAF8, CACNA1G, PCDHB12, LRRC3, MPIG6B, ZNRF4, GSTT4, CPLANE2, RBP1, ADTRP, ZNF835, MRLN, WSCD1, NDUFA3, SMIM40, WRN, GJA8, NCR2, OR2S2, FGF17,
G6PC2, LOC102724594, SSTR1, DYNLT3, GRK5, GHRH, TOM1L2, ONECUT1, CAVIN3, EFNA4, DLX6, CDKL5, PDLIM4

Decreased expression (74):
- IARS2 (isoleucyl-tRNA synthetase 2, mitochondrial)
- HERPUD1 (homocysteine inducible ER protein with ubiquitin like domain 1)
- OXA1L (OXA1L mitochondrial inner membrane insertase)
- SLC7A5 (solute carrier family 7 member 5)
- CASP7 (caspase 7)
- RFC2 (replication factor C subunit 2)
- RGS2 (regulator of G protein signaling 2)
- HMG20B (high mobility group 20B)
- DNM1L (dynamin 1L)
- CCNB2 (cyclin B2)
- TM9SF3 (transmembrane 9 superfamily member 3)
- ABL1 (ABL proto-oncogene 1, non-receptor tyrosine kinase)
- HSD17B11 (hydroxysteroid 17-beta dehydrogenase 11)
- PCCB (propionyl-CoA carboxylase subunit beta)
- DSG2 (desmoglein 2)
- COG2 (component of oligomeric golgi complex 2)
- TARBP1 (tRNA guanosine 2 -O-methyltransferase TARBP1)
- TRIB3 (tribbles pseudokinase 3)
- MRPS2 (mitochondrial ribosomal protein S2)
- CCNB1 (cyclin B1)
- COG7 (component of oligomeric golgi complex 7)
- ADI1 (acireductone dioxygenase 1)
- LDHD (lactate dehydrogenase D)
- TSPAN4 (tetraspanin 4)
- NGRN (neugrin, neurite outgrowth associated)
- YME1L1 (YME1 like 1 ATPase)
- VAT1 (vesicle amine transport 1)
- DNAJB6 (DnaJ heat shock protein family (Hsp40) member B6)
- SEC16A (SEC16 homolog A, endoplasmic reticulum export factor)
- NRIP1 (nuclear receptor interacting protein 1)
- PPP2R3C (protein phosphatase 2 regulatory subunit B''gamma)
- DHRS7 (dehydrogenase/reductase 7)
- CHMP4B (charged multivesicular body protein 4B)
- PCNA (proliferating cell nuclear antigen)
- PKIG (cAMP-dependent protein kinase inhibitor gamma)
- CNDP2 (carnosine dipeptidase 2)
- AGPS (alkylglycerone phosphate synthase)
- RAI14 (retinoic acid induced 14)
- ZMIZ1 (zinc finger MIZ-type containing 1)
- TRAPPC3 (trafficking protein particle complex subunit 3)
- RAI1 (retinoic acid induced 1)
- POLR2I (RNA polymerase II subunit I)
- UBE3C (ubiquitin protein ligase E3C)
- SLC2A14 (solute carrier family 2 member 14)
- PPP2R5E (protein phosphatase 2 regulatory subunit B'epsilon)
- SLC2A3 (solute carrier family 2 member 3)
- ESYT1 (extended synaptotagmin 1)
- ST6GALNAC2 (ST6 N-acetylgalactosaminide alpha-2,6-sialyltransferase 2)
- RHEB (Ras homolog, mTORC1 binding)
- THAP11 (THAP domain containing 11)
- EIF5 (eukaryotic translation initiation factor 5)
- JMJD6 (jumonji domain containing 6, arginine demethylase and lysine hydroxylase)
- ZNF394 (zinc finger protein 394)
- NIP7 (nucleolar pre-rRNA processing protein NIP7)
- FAT1 (FAT atypical cadherin 1)
- YARS2 (tyrosyl-tRNA synthetase 2)
- YRDC (yrdC N6-threonylcarbamoyltransferase domain containing)
- RNPEP (arginyl aminopeptidase)
- FLNA (filamin A)
- PECR (peroxisomal trans-2-enoyl-CoA reductase)
- DNAJA3 (DnaJ heat shock protein family (Hsp40) member A3)
- BLCAP (BLCAP apoptosis inducing factor)
- MGAT4A (alpha-1,3-mannosyl-glycoprotein 4-beta-N-acetylglucosaminyltransferase A)
- POLR3E (RNA polymerase III subunit E)
- H2AC25 (H2A clustered histone 25)
- CHIC2 (cysteine rich hydrophobic domain 2)
- BCL7B (BAF chromatin remodeling complex subunit BCL7B)
- ANKRD27 (ankyrin repeat domain 27)
- ENTR1 (endosome associated trafficking regulator 1)
- GATC (glutamyl-tRNA amidotransferase subunit C)
- RRP12 (ribosomal RNA processing 12 homolog)
- TLCD3A (TLC domain containing 3A)
- POM121C (POM121 transmembrane nucleoporin C)
- HADHA (hydroxyacyl-CoA dehydrogenase trifunctional multienzyme complex subunit alpha)

Set: CRCGN013_HEPG2_24H:M13
sodium (e)-4-hydroxy-3-((4-sulfonatonaphthalen-1-yl)diazenyl)naphthalene-1-sulfonate 21.89 um perturbation at 24 h in HEPG2 (Carcinogenome)
